Gene set: Idarubicin-1.5 uM in DMSO-Rat-Primary rat hepatocytes-0.67d
Species: Rattus norvegicus
Database: Enrichr library DrugMatrix
Set type: genes differentially expressed in rat or human cells and tissues after a compound
Resource: https://ntp.niehs.nih.gov/drugmatrix/

Up-regulated or higher (378):
A2m, Abcc2, Abcf1, Abhd17c, Acadm, Acads, Acsl1, Acsl4, Acta1, Acta2, Acy1, Adam15, Adi1, Adora3, Adprs, Adtrp, Agt, Ahcy, Akap4, Akr7a3, Amfr, Ang, Anp32a, Anxa5, Ap1ar,
Ap2m1, Apoa1, Apoa2, Apoc1, Apoe, Arfgef1, Arl8b, Armc10, Arpin, Atf3, Atosb, Atp1b1, Atp5f1d, Atp6v0b, Atp6v1a, Atp6v1c1, Azgp1, Bag1, Bcap31, Bloc1s2, Bnip3l, Bri3, Btg2, Bysl, Bzw1,
C13h1orf115, C17h6orf62-ps1, C1s, C3, C9, Ca3, Camk2n1, Canx, Capg, Carhsp1, Ccdc51, Ccl2, Ccng1, Cd276, Cd2ap, Cdh1, Cdh17, Cdkn1a, Cdkn1c, Cfl1, Chmp5, Chst10, Cib1, Cib2, Cideb,
Clcc1, Cldnd1, Clta, Cltc, Clu, Cmtr1, Cnot7, Cnppd1, Copa, Copb2, Copz1, Cox18, Cox7a2l, Cr1l, Creg1, Cryab, Cstb, Ctf1, Ctsf, Ctsl, Cxcl10, Cxcl11, Cxcl16, Cyb5a, Cycs,
Cyp1a2, Dcakd, Ddi2, Ddit4l, Ddx39a, Degs1, Dgat2, Dkc1, Dnajc3, Dnpep, Dpyd, Dusp22, Eef2, Ei24, Eif3a, Eif3h, Eif4a1, Eif4e2, Eif5, Emc10, Enc1, Ephx1, Esd, Ethe1, Fam107b,
Fam120a, Fam162a, Fat1, Fbxl5, Fbxo7, Fbxw11, Fetub, Fth1, Gabarap, Gadd45a, Gars1, Gbp2, Gclc, Gclm, Gem, Gfer, Glmp, Glrx3, Glul, Gnptg, Golga7, Gpat4, Gphra, Gpnmb, Gpx2,
Gpx3, Gripap1, Grn, Grpel1, Gspt1, Gsta2, Gstm1, Gstp1, Hao2, Hbp1, Hcfc1r1, Hexa, Higd2a, HIST1H4B, Hmga2, Hmox1, Hsd17b6, Hspa8, Hspb8, Iars1, Ibsp, Id2, Ifrd1, Ing4, Irf7,
Isg20l1, Itgb1, Itm2c, Itprid2, Jup, Kcna2, Khk, Klf4, Klf6, Pnp, Kmt2b, Lamp1, Laptm4b, Lgals3, Litaf, LOC100910973, Lrrc42, Lurap1l, Lypla2, Mag, Manba, Map2k5, Mapk6, Med1, Mfge8,
Mfn2, Mgat3, Mgat4b, Mgmt, Minpp1, Mpp1, Msmo1, Msrb1, Mterf4, Mtmr9, Myadm, Myh9, Nek9, Nherf1, Ninj1, Nlgn2, Nme1, Npc2, Nptxr, Nr1h3, Nup153, Nupr1, Orm1, Oser1, Osgin1,
P4ha2, P4hb, Pabir1, Pbld1, Pccb, Pcsk7, Pdk2, Pecr, Pef1, Pelo, Perp, Pgap6, Pgk1, Pgrmc1, Phlda3, Pi4ka, Pigu, Plbd2, Plec, Plin3, Plk2, Pmvk, Pnpla2, Pold4, Polr3a,
Popdc2, Ppp1r15a, Ppp2cb, Prelid1, Procr, Prph, Psma1, Psma4, Psmb10, Psmb3, Psmb4, Psmc4, Psmd2, Psme3, Psme4, Pts, Pttg1ip, Rab21, Rbbp7, Rbm10, Rbp1, Retreg1, Rfwd3, Rhoa, Rmdn3,
Rmi1, Rnasek, Rnf10, Rnf181, Rnh1, Rnpep, Rpl10, Rpl10a, Rpl12, Rpl29, Rpl6, Rps11, Rps15, Rps19, Rrp7a, Rsad2, S100a10, Sars1, Scamp2, Sdcbp, Selenop, Septin2, Serpina3m, Serpina3n, Serping1,
Sert1, Sertad1, Skap2, Skic8, Slain2, Slc12a7, Slc17a5, Slc27a2, Slc2a1, Slc38a3, Slc3a2, Slc40a1, Slc48a1, Slc4a11, Slc4a4, Slpi, Smad5, Snx2, Sod2, Sox4, Spcs3, Spp2, Srsf11, Srsf5, Srxn1,
Stap2, Stk10, Stk38, Sulf2, Sult1a1, Sult1e1, Tacr1, Tagln, Tap1, Tbca, Tceal9, Tgoln2, Timm13, Timm8a1, Tm4sf4, Tm9sf2, Tm9sf4, Tmed10, Tmem176a, Tmem205, Tmem222, Tmem41a, Tmem65, Tnfrsf12a, Tpm4,
Tpp1, Trex1, Tsku, Ttn, Tubb4b, Tubb5, Txnl4b, Uap1l1, Ubl3, Ubqln1, Ubr7, Ugdh, UGT1A6, Uso1, Vdac2, Vegfa, Vkorc1, Vps11, Washc5, Wbp2, Wfdc2, Ybx1, Ypel3, Ywhag, Ywhah,
Zbtb7a, Zeb1, Zfp598

Down-regulated or lower (222):
Mrpl41, Atp6ap2, Mrpl27, Ints13, RGD1565157, Hprt1, Ptcd3, Adss2, Pdrg1, Fmo1, Rps20, Rexo2, Tmod3, Kgd4, Pkp2, S100a16, Churc1, Gnb1, Ndufb5, Clk2, Sod1, Bsg, Nr0b2, Abcb11, Olig1,
Grk2, RGD1564906, Swi5, Anapc1, Nifk, Mrpl18, Pole4, C1h11orf98, Apcs, Mrps24, Txn1, Hnrnpm, Dnajc15, Osbpl9, Palm2akap2, Mrps7, Ubl4a, Vtn, Fbl, Acaa2, Mast4, Rab11a, Rps17, Dynll1, Alb,
Nup37, Ephx2, Cyp2c11, Pgm2l1, Immt, Cebpd, C18h18orf32, Lsm5, Col4a1, Prkci, Nedd8, Mbd3, Fam111a, Trappc5, Pofut2, Auh, Ebpl, Tmem128, Cd302, Atp5mc2, Serpina3c, Cdc50a, Rras, Pfdn5, RGD1563521,
Larp7, Rps3a, Arl2bp, Nme2, Trappc10, Slc35e3, Lcn2, Galnt5, Rpl39, Itpa, Tgm2, Cpb2, Kdelr2, Glod5, Zfx, Xpo1, Fkbp1a, Rps6, Psma6, Hp, Taldo1, Mpc1, Ppa1, Ssr2, Rps8,
Uqcrc2, Atp5pb, Rps10, Jagn1, Parp2, Atp5po, Grhpr, Enpp3, Uba2, Cyp3a18, Dnttip2, Rad23b, Bms1, Atp5mc1, Mrfap1, Rbm8a, Ube2j2, Mrpl17, Urod, Cavin3, Eif4ebp1, Hdhd5, Sf3b2, Mgst1, Rheb,
Gmfg, Ndufa5, Sec11a, Rpl21, Havcr1, Dus1l, Eif2s1, Adora1, Sub1, Ldha, Arhgef7, Atp5mc3, Cnn3, Tulp3, Timcc, Il15, Slc39a4, Sft2d2, Prdx1, Cisd1, Vmp1, Rnf19a, Aldh3a2, Pum3, Tpt1,
Ipo7, Ndufb11, Comtd1, Sh3bgr, Cdc42, Calm3, Tmem43, Cyp1a1, Pawr, Nop58, Rack1, Psme2, Nsun2, Fam98a, Pqbp1, Tmed9, Comt, Gbe1, Pdia3, Serpina10, Btf3, Npm1, Psma5, Cxcl1, Rarres2,
Gc, Shfl, C1qbp, Psme1, Tes, Yrdc, Pon1, Snrpel1, Calm2, Slc16a3, Ndufb8, Aplf, Cxadr, Hspe1, Hrg, Hmgn1, Tprg1l, Zfp36l1, Tmem147, Rnase4, Ube2g2, Col18a1, Flna, Sec11c, Pnrc1,
Rbis, Vdac3, Selenof, Fnbp4, Ankrd13c, RGD1561181, Rhoc, Ndufaf8, Creld2, Rpsa, Hmgn3, Rpl23, Egln1, Psma2, Fkbp11, Pgam1, Trim27, Rnls, Ajuba, Prkd2, Cfap36, Esam
